Organism: Homo sapiens
Source: Harmonizome dataset Carcinogenome Chemical Perturbation Carcinogenicity Signatures
Set type: small molecule perturbation
Association: gene-small molecule perturbation associations by differential expression of gene following small molecule perturbation
Measurement: gene expression by L1000 assay

Increased expression (27):
UBQLN2, INPP4B, LCN2, MYLK, RPP38, MLLT11, E2F2, KCNK1, GPATCH8, CXCL2, PRR15L, GPER1, TIAM1, MEST, PLSCR3, CCNF, CASP3, JADE2, RPS6KA1, PPIC, BNIP3, NT5DC2, BTG3, KLHL9, NMU,
DDX47, CCP110

Decreased expression (26):
HACD3, THAP11, IARS2, TARBP1, GDF15, DSG2, WASHC4, TOR1A, CLTC, PRCP, PRPF4, HMG20B, TM9SF3, GRN, SLC22A4, SPAG4, CCNB2, MAPK13, IGF2BP2, FOS, YME1L1, TMEM208, ACAA1, XK, SLC35F2,
DNAJB6

Set: CRCGN011_HEPG2_24H:C06
dimethoxane 1.24 um perturbation at 24 h in HEPG2 (Carcinogenome)
